CPC012 PC3 6H-BRD-K37852224-10.0
Homo sapiens, Enrichr library LINCS L1000 Chem Pert

Set type: genes differentially expressed after treatment with a drug or compound
Resource: https://clue.io/

Up-regulated or higher (31):
- AAGAB (alpha and gamma adaptin binding protein)
- AFF1 (ALF transcription elongation factor 1)
- AP3S2 (adaptor related protein complex 3 subunit sigma 2)
- APRT (adenine phosphoribosyltransferase)
- ASAH1 (N-acylsphingosine amidohydrolase 1)
- ATXN7L1 (ataxin 7 like 1)
- BABAM2 (BRISC and BRCA1 A complex member 2)
- BLK (BLK proto-oncogene, Src family tyrosine kinase)
- BLOC1S1 (biogenesis of lysosomal organelles complex 1 subunit 1)
- BTBD7 (BTB domain containing 7)
- CCDC81 (coiled-coil domain containing 81)
- CDV3 (CDV3 homolog)
- CEP135 (centrosomal protein 135)
- CLCNKB (chloride voltage-gated channel Kb)
- CLEC4M (C-type lectin domain family 4 member M)
- CRB1 (crumbs cell polarity complex component 1)
- CYP2A6 (cytochrome P450 family 2 subfamily A member 6)
- DHRS12 (dehydrogenase/reductase 12)
- DKC1 (dyskerin pseudouridine synthase 1)
- DLK2 (delta like non-canonical Notch ligand 2)
- GABBR1 (gamma-aminobutyric acid type B receptor subunit 1)
- GUF1 (GTP binding elongation factor GUF1)
- HEMK1 (HemK methyltransferase 1, mitochondrial release factors N(5)-glutamine)
- HESX1 (HESX homeobox 1)
- IGFBP1 (insulin like growth factor binding protein 1)
- MKNK1 (MAPK interacting serine/threonine kinase 1)
- MTERF3 (mitochondrial transcription termination factor 3)
- PRKAR1B (protein kinase cAMP-dependent type I regulatory subunit beta)
- SGF29 (SAGA complex associated factor 29)
- SLC25A46 (solute carrier family 25 member 46)
- SNHG20 (small nucleolar RNA host gene 20)

Down-regulated or lower (32):
POU3F2, MARS1, NOX4, IFT74, COCH, COPZ1, CXCR5, NCR3, GJB3, PKLR, HSPG2, MAGI1, HUS1, IFT122, TMEM106C, ITCH, PNMA2, KRT31, OR2W1, NRXN2, WFDC8, RBKS, ATP2B3, ACAA2, FXYD7,
PPP1R14D, PYCR3, NR4A1, KIAA0509, TAF6, MAP2K2, MEAK7
